# AHR KO MOUSE GSE10082 CREEDSID GENE 1465 UP

Organism: Mus musculus (genes given as human orthologs)
Source: ChEA3 benchmark signatures
Content: genes that go up after a single transcription factor is knocked out, knocked down or overexpressed (GEO study)

Genes (271):
AASS ABCC3 ABCD2 ABCG5 ABHD2 ACOT4 ACOX1 ACSL4 ACYP2 ADORA1 AGO2 AGXT AIG1 ALAS1 ALDH1B1 ALDH1L1 ANTXR2 APRT ARL3 ARRDC4 AS3MT ASL ASNS ASS1 ATAD3A
ATP4A ATP6V0D2 AVPI1 BAG3 BCHE BHLHE40 BIN3 BMPER BRD2 BTG2 CAMK2N2 CBR1 CCN2 CCND1 CCNT1 CD36 CD99 CDC42EP5 CHKA CLEC7A COQ8B CRIM1 CTH CTSL CYB561
CYGB CYP17A1 CYP26A1 CYP7A1 DANCR DBP DBT DDIT3 DDIT4 DDX6 DEGS1 DHCR24 DHDH DHTKD1 DLEU2 DNAJB1 DNAJB14 DUSP6 EEF1E1 EGLN3 ESM1 ESR1 ETNK2 ETNPPL FADS2
FAM47E FGL1 FHIT FILIP1L FLNB FLVCR2 FST FUOM GAR1 GDF15 GGACT GLS2 GNAT1 GNL3 GNPDA1 GOLT1A GOT1 GPAT3 GPT2 GRN GSTA1 GSTA2 GSTA4 GSTK1 GSTM3
GSTO1 GSTT2 GVINP1 H2AX HAL HEXA HEXB HGD HIP1R HMOX1 HSPB8 HSPH1 HUNK HYAL1 IFIT1 IFT20 IFT74 IGFBP1 IGFBP3 IL17RB ILDR2 IMPACT IRS2 ITGB1BP1 ITIH2
IVD JAZF1 JUN KCTD15 LCN2 LENG1 LEPR LHPP LIFR LIPG LMO4 LONRF1 LPL LRATD2 LYVE1 LZTS3 MAD2L1BP MAFB MAT1A MBL2 MBTPS2 MFSD2A MIR17HG MKNK2 MMACHC
MMD2 MPEG1 MT1A MT2A MVD NABP1 NAGA NAMPT NCOR2 NIPAL1 NNMT NOCT NOLC1 NOP2 NOP56 NOP58 NQO1 NREP NT5DC3 NUFIP1 OAT ONECUT1 ONECUT2 ORM2 PCK1
PDE4B PDK4 PIGP PIR PLA2G12A PLK3 POLR2H POR POSTN PPA1 PPL PPM1K PPRC1 PRLR PROM1 PUS7 RAB30 RASGEF1B RBM3 RBP1 RDH13 RENBP RNASEH2B RNF145 ROBO1
RPAP3 RPP40 RRP12 RRS1 SAA1 SAA2 SAT1 SBK1 SDC1 SDC4 SDS SDSL SERPINA6 SGK1 SIK1 SLC10A2 SLC16A5 SLC16A7 SLC17A1 SLC25A15 SLC25A22 SLC25A25 SLC25A51 SLC2A1 SLC3A1
SLC40A1 SLC5A6 SLC67A1 SLC7A2 SMUG1 SNHG6 SNORD47 SNTG2 SOCS2 SPTSSA SQLE SRRM2 SULF2 SULT1A1 SUSD1 TAFA2 TAT TFF3 TGM1 TGM2 TIMM10 TK1 TM6SF2 TMEM176A TMEM176B
TMEM25 TMTC2 TRAF3IP2 TRIB3 TRIM39 TSPAN4 TSPYL4 TSR1 TUBA8 TWF1 TXN2 UPP2 UROC1 USP6NL USPL1 WDR43 WHAMM WSB1 ZAP70 ZC3H8 ZFP36L1
